Organism: Homo sapiens
Source: Harmonizome dataset LINCS L1000 CMAP CRISPR Knockout Consensus Signatures
Set type: gene perturbation
Association: gene-gene associations by differential expression of gene A following perturbation of gene B
Measurement: gene expression by L1000 assay

Increased expression (250):
RPS4Y1, EIF1AY, KDM5D, AKR7A2, EPHB2, CHEK2, MBD1, FABP1, UGT2B17, LGALS13, CLCA1, ARID4A, CD99, OLFM1, IFITM1, SIRT3, MDK, ACAT2, ALDH1A2, CASP10, POLE2, PLA2G2A, AKR7A3, IFITM3, IL13RA2,
KIF20A, DLK1, REG3A, RPA3, DLGAP5, DEFA6, DCHS1, RPS5, DPYSL3, DEFA5, RNASEH2A, GPA33, TSPAN8, ADSL, IFRD2, RNASE1, CCNF, NAT1, SST, NUP85, MDFIC, CDKN3, FRZB, TRMT5, VCAM1,
DMBT1, IFITM2, CDCA4, OIP5, AGR2, GIMAP6, CCNA2, ITPR3, BIRC5, SELENOP, DNMT3A, COQ2, ARPC5, HSPA8, FUT8, INSIG1, MRPL19, DCXR, ANXA6, GINS1, ATP10B, TSPAN7, LGR5, ASH2L, NUSAP1,
LOX, COL5A1, B3GNT1, PCOLCE, MTUS1, SLC37A4, COL3A1, ASF1B, GRK5, COLEC12, SLC26A3, GGH, HOXD1, BST2, JPT1, KCNE4, TYMS, HMMR, DNAJA3, NR2F1, NID1, NBL1, CPS1, PRIM1, ABCC4,
ID1, SNUPN, PIP4K2B, CRIP1, IGFBP2, TMOD1, CYBRD1, NSL1, SFTPA2, NDN, GPC3, MUC4, HADHA, CHKB, ABCB6, SKIC8, CDC45, GINS2, BCAT2, DHCR24, LAPTM4B, ERLIN2, DTYMK, HMGN2, LMNB1,
SNRNP25, BEX3, AURKA, CPE, STMN1, AURKB, RPN2, HOXC6, GNAS, RANBP1, TOX, DALRD3, SLC25A15, LRRC17, PLAT, GEMIN2, DDX3Y, NRGN, FADS1, PRKCA, TMEM14B, COL1A2, COPS4, JAM3, FOXF1,
PXMP2, ADORA2B, MRPL20, ESD, SKP2, CFI, SAMSN1, ECI2, MMD, SLC2A4RG, SEC23A, SUB1, CAPZB, FGFR3, LANCL1, COL10A1, SLC35E2B, SLN, UBE2C, DNAJC12, NECAB3, PPA2, F13A1, FOXM1, TK1,
SPC25, GSTM3, MLF1, RAMP1, FAM171A1, KANK2, ICAM2, THY1, OLFML3, CDH17, CD93, LSM5, PBK, RUVBL1, RARRES2, DPYSL2, CDC20, DET1, DUT, CDKN2C, CIRBP, ZG16, TMEM106C, PCSK1, CEACAM5,
GNG10, HGSNAT, IARS2, USP9Y, DHFR, SPON1, GLB1, THYN1, REG1B, ASPM, PRDX4, MAGEA3, CARHSP1, LBR, TIMM9, CDK1, LIG1, NCAPG2, HYOU1, SELENOW, TRIP13, SULT1B1, AGT, PRKDC, SPINK4,
PSRC1, ZDHHC4, NLRP2, SALL2, SNCAIP, NREP, NTS, MAB21L2, TNNT1, ILK, PSMC3, SCD, KIF4A, PRDX2, EFEMP1, ASF1A, TMEM106B, DMAC2L, MCM5, IMPDH2, NIF3L1, HPF1, NQO2, IFT52, USP7

Decreased expression (250):
KRT14, LTF, TACSTD2, S100A8, SCGB2A2, PERP, PROM1, XIC, SCGB1D2, KRT5, CRYAB, S100A9, AZGP1, SCGB2A1, KRT23, APOD, KRT7, GABRP, HSPA1A, TCN1, CDH3, CSTA, NFATC3, TRIM29, ACSL1,
ANXA1, QPCT, CA12, BTG1, DSP, MT1X, KRT17, TGFA, SERPINB2, KRT15, FNDC3B, RND3, IPO13, MMP7, GADD45A, S100P, SLPI, S100A12, AREG, KANK1, GAPDH, PIP, ADM, PDZK1IP1, PPP1R15A,
S100A11, SERPINB5, IFI27, BHLHE41, LCN2, CHI3L1, G0S2, VEGFA, CYP1B1, S100A7, GPM6B, KRT6A, RRAGC, CXCL8, CTSD, CSRP2, KLF6, PCOLCE2, KRT6B, SLC1A1, TM9SF3, SLC31A2, KRT16, TP63, TES,
PPL, RGCC, INPP4B, FTH1, HTATIP2, VAV3, KLK11, SAT1, TIMM22, VTCN1, VLDLR, MGLL, ALOX5AP, MITF, IER5, STK26, SCPEP1, CDH1, TUBB2A, MAP7, INHBA, TUFT1, NDRG1, RRAGD, SORBS2,
KCNJ15, ZIC1, TPD52L1, MMP8, PLOD2, VNN1, PTK2B, KLF5, GPNMB, CD58, SIRPA, CLCA2, SLC38A1, ELANE, TRPS1, H2BC5, INAVA, PLIN2, MVP, KYNU, LYN, SGK1, TNFRSF12A, ADRB2, CPM,
GOLGA8A, KLHL24, MMP9, SH3YL1, DUSP4, EFHD1, PTHLH, NEU1, ELF5, GRB14, NEBL, SERPINB7, MBL2, COBL, EREG, CALML3, PRTN3, MSMB, HSPB8, MCM2, CRISP3, SNCA, NKG7, EGR1, JMJD6,
LYPD3, BBOX1, CXCL9, GPRC5A, CRABP2, ARG1, ERMP1, CORO1C, H2AC6, PRG2, CXCL5, SERPINA1, SERPINA3, ANGPTL4, PPM1H, AMOTL2, IRF6, KLK10, SALL1, ANXA3, TGFBR3, CST7, CD14, TIPARP, CDK14,
EHD3, PRNP, CTBP2, PSCA, SPRR1B, CALML5, BLNK, PCDH9, PLK2, FCN1, SOX10, MAP1LC3B, GRB7, DKK1, RNF128, EXPH5, JAG1, PILRB, IGF2R, AOX1, GAD1, MFGE8, SPOCK1, NAMPT, IFRD1,
TNFSF10, AKAP9, DNAJB9, CCN3, VAMP8, DDX21, KLK5, APMAP, MIR22HG, SWAP70, BCAS1, HSPA4L, GLA, PLPP2, UBASH3A, MCL1, H2BC12, CDKN1A, RNASE3, NCALD, PTPRZ1, TNFRSF21, GALNT3, YBX3, CST1,
HSPA2, PXDC1, EPCAM, BRD2, KDM3A, ZFP36L2, RCAN1, KLK6, CXCL13, IL1B, USP3, USP9X, GAREM1, PICALM, BPGM, STK38, PARP8, RIPK2, FHL2, RTN4, C3orf52, TAP1, RIOK3, GRN, CST6

Gene list: SLC41A2
solute carrier family 41 (magnesium transporter), member 2.  (NCBI Entrez Gene Database, 84102)
Link: https://ncbi.nlm.nih.gov/gene/84102
